Organism: Mus musculus
Source: Enrichr library HDSigDB Mouse 2021
Set type: gene signatures collected for Huntington's disease research
Resource: https://www.hdinhd.org/

Genes (818):
Abat, Abcb9, Abi2, Abl2, Ablim2, Acadsb, Actn2, Actr3b, Acvr1c, Acyp2, Adamts17, Adamts3, Adamtsl1, Adcy5, Adcy9, Add2, Adgrb1, Adgrb2, Adgrb3, Adgrl3, Agbl4, Agfg2, Ahcyl2, Ahi1, Akap6,
Alcam, Alk, Ank2, Ank3, Ankrd12, Ankrd33b, Anks1b, Ano3, Apbb2, Apc, Arb2a, Arel1, Arf3, Arhgap10, Arhgap26, Arhgap32, Arhgap33, Arhgef2, Arhgef3, Arhgef9, Arid5b, Armc9, Arnt2, Arpp19, Arpp21,
Asic2, Astn1, Atad2b, Atp1a1, Atp1a3, Atp1b3, Atp2a2, Atp2b1, Atp2b2, Atp2b4, Atp2c1, Atp8a1, Atxn1, Auts2, B3galt1, Bach2, Baiap2, Baz2b, Bbx, Bcl11b, Bcr, Bicd1, Brinp1, Brinp2, Brinp3,
Btaf1, C1qtnf4, C2cd2, Cacna1b, Cacna1c, Cacna1i, Cacna2d1, Cacna2d3, Cacnb2, Cacnb4, Cacng3, Cacng4, Cadm1, Cadm2, Calm2, Caln1, Camk1d, Camk2a, Camk2b, Camk2d, Camk4, Camkk2, Camkv, Cap2, Casz1,
Ccdc187, Ccdc85a, Ccnl2, Ccser1, Cdc42bpa, Cdh10, Cdh11, Cdh12, Cdh13, Cdh18, Cdh2, Cdh22, Cdh9, Cdk14, Cdk17, Celf2, Celf4, Celf5, Cfap20dc, Cfap54, Chd4, Chd9, Chn1, Chn2, Chst11,
Chst9, Ckb, Clasp1, Clasp2, Clstn2, Clstn3, Cmip, Cnksr2, Cnot2, Cnr1, Cntn3, Cntn4, Cntn5, Cntn6, Cntnap2, Cntnap3, Cog5, Col27a1, Coq10b, Cpeb2, Cpeb3, Cplx2, Cpne5, Cracdl, Crebbp,
Csmd2, Csmd3, Ctnna3, Cttnbp2, Cux1, Cux2, Cx3cl1, Cyld, Cyp46a1, Cyria, Dab1, Dcaf5, Dclk1, Ddx5, Dennd1a, Dennd4a, Deptor, Dgkb, Dgkg, Dgkh, Dgkz, Diaph2, Dip2b, Dip2c, Dlgap2,
Dlgap3, Dlgap4, Dmd, Dmxl1, Dnajc1, Dnmt3a, Dock10, Dock3, Dok6, Dpp10, Dpp6, Dpyd, Drd1, Dscam, Dscaml1, Dtna, Dtnb, Dync1i1, Edil3, Eef1a1, Efr3b, Ehbp1, Eif4g3, Elapor1, Elavl3,
Elmo1, Elmod1, Eml1, Eml6, Enah, Enox1, Epb41l3, Epha4, Epha5, Epha6, Epha7, Ephb1, Erbb4, Erc1, Erc2, Exoc6b, Ext1, Fam110b, Fam135b, Fam184b, Fam193a, Fam219a, Farp1, Fbxl17, Fchsd2,
Fgd4, Fgf12, Fgf13, Fgf14, Fhit, Fmnl2, Fnbp1l, Fndc3b, Fnip2, Foxn3, Foxp1, Foxp2, Fras1, Frmd4a, Frmd4b, Frmd5, Frmpd4, Fry, Fus, Gabra2, Gabra4, Gabrb1, Gabrb3, Gabrg3, Gad1,
Gad2, Galnt13, Galnt17, Galnt18, Galntl6, Garnl3, Gas7, Gbf1, Gdpd5, Gfod1, Ghr, Glp2r, Gls, Gmds, Gnal, Gnaq, Gnas, Gnb5, Gng7, Gpatch8, Gpc6, Gphn, Gpm6a, Gpm6b, Gpr149,
Gpr158, Gpr63, Gpr83, Gpr88, Gprin3, Gramd1b, Gria1, Gria2, Gria3, Gria4, Grid1, Grid2, Grik2, Grik5, Grin1, Grin2a, Grin2b, Grip1, Gripap1, Grm3, Grm5, Grm7, Grm8, Gsg1l, Gsk3b,
Guf1, Gulp1, Hap1, Hcn1, Hdac9, Hecw2, Helz, Herc1, Hivep2, Hivep3, Hlf, Homer1, Hs3st4, Hs6st2, Hspa8, Htr4, Icam5, Igf1r, Igsf21, Igsf9b, Ikzf2, Il1rapl1, Ildr2, Inf2, Inpp4b,
Iqsec1, Irf2, Itch, Itga11, Itga5, Itpka, Itpr1, Ivns1abp, Jakmip1, Jarid2, Jazf1, Jcad, Jph4, Kalrn, Kank3, Kansl1, Kazn, Kcnab1, Kcnb1, Kcnb2, Kcnc2, Kcnd2, Kcnh1, Kcnh7, Kcnip2,
Kcnip3, Kcnip4, Kcnk2, Kcnn2, Kcnq3, Kcnq5, Kcnt2, Kctd1, Kctd16, Kdm3a, Khdrbs3, Kif17, Kif1b, Kirrel3, Klc1, Klf12, Klf9, Klhdc10, Klhl2, Klhl29, Kmt5b, Ksr2, Lhfpl3, Lin7a, Lingo2,
Lix1, Lmo4, Lmtk2, Lpp, Lrch3, Lrfn2, Lrfn5, Lrig2, Lrrc49, Lrrc7, Lrrfip1, Lrrk2, Lrrtm4, Lrtm1, Lsamp, Lynx1, Lzts1, Lzts3, Macrod1, Magi2, Magi3, Map2, Map2k1, Mapk1, Mapk10,
Mapk4, Mapt, Mark1, Mark2, Mark3, Mat2a, Matk, Mctp1, Mdfic, Mdga1, Mdga2, Mdk, Med12l, Med13l, Mef2d, Mei4, Meis1, Meis2, Memo1, Mest, Mgat4c, Mgll, Mical3, Micu1, Mid1,
Mitf, Mkln1, Mme, Mpp7, Mpped2, Mras, Msantd2, Msi2, Msra, mt-Co1, mt-Co3, Mtcl1, Mtus2, Myh10, Myo16, Myt1l, Nalcn, Nav2, Nav3, Nbea, Ncam2, Ncoa2, Ndrg4, Nebl, Necab1,
Nedd4l, Negr1, Nell1, Neto1, Neto2, Nfatc2, Ngef, Nhsl2, Nin, Nipal2, Nkain2, Nkain3, Nlgn1, Nnat, Nos1ap, Npas2, Npas3, Nptn, Nr4a1, Nr6a1, Nrcam, Nrg1, Nrg3, Nrgn, Nrxn3,
Nsd3, Nsf, Nsg2, Ntm, Ntrk2, Ntrk3, Nup93, Nxpe4, Ogt, Olfm3, Opcml, Osbp2, Osbpl8, Osbpl9, Otof, Otud7a, Oxct1, P2ry14, P4ha1, Pacsin1, Pafah1b1, Pak5, Pan3, Pard3, Parp8,
Pbx3, Pcdh11x, Pcdh15, Pcdh17, Pcdh7, Pcdh9, Pcp4, Pcsk1n, Pcsk2, Pdcd4, Pde10a, Pde1a, Pde1b, Pde4a, Pde4b, Pde4d, Pde4dip, Pde7b, Pde8b, Pde9a, Pdia5, Pdss2, Pdzd2, Pdzrn4, Peli2,
Penk, Pex5l, Phactr1, Phc2, Phf20l1, Phf21a, Pi4ka, Pid1, Pik3c2b, Pitpnc1, Pkig, Pla2g3, Plcb1, Plcb4, Plcl1, Plcl2, Plcxd3, Plekha5, Plekhg5, Plppr1, Plppr5, Plxdc1, Plxdc2, Plxna4, Pmepa1,
Ppargc1b, Ppfia2, Ppm1h, Ppp1r16b, Ppp1r1a, Ppp1r1b, Ppp1r2, Ppp1r9a, Ppp2r2a, Ppp2r2b, Ppp2r3a, Ppp3ca, Ppp4r4, Ppp6r3, Prelid3a, Prickle1, Prickle2, Prkar2b, Prkca, Prkcb, Prkce, Prkd1, Prkg1, Prrc2c, Psd3,
Psme4, Ptbp2, Ptchd1, Ptk2b, Ptpn5, Ptprd, Ptpre, Ptprg, Ptprm, Ptprn, Ptprn2, Ptprs, Pum1, Qtman, R3hdm1, R3hdm2, Rab3b, Rab40b, Rabgap1l, Ralgapa2, Ralyl, Ramp1, Ranbp17, Rap1gap, Rapgef4,
Rarb, Rasal2, Rasgef1a, Rasgef1b, Rasgrp1, Rassf8, Rbfox1, Rbfox3, Rbm20, Rbm39, Rbm5, Rbm6, Rbms1, Rbms3, Rcan2, Reep1, Rere, Rev3l, Rgs17, Rgs20, Rgs7bp, Rgs8, Rgs9, Rhbdl3, Rhobtb2,
Ric8b, Rimbp2, Rims1, Rnf112, Rnf150, Rnf216, Robo1, Rock1, Rph3a, Rps6ka2, Rps6ka3, Rsrc1, Rsrp1, Rtn3, Rufy3, Runx1t1, Runx2, Rxrg, Ryr1, Ryr2, Ryr3, S100pbp, Samd12, Scamp1, Scaper,
Scarb1, Scn2a, Scn4b, Scn9a, Sec14l1, Sema3a, Sema3e, Sema5a, Sema5b, Sema6d, Senp6, Serpine2, Sesn3, Setbp1, Sez6, Sfmbt2, Sgcd, Sgip1, Sh3gl2, Sh3gl3, Sh3pxd2a, Sh3rf3, Shank3, Shc3, Shisa9,
Sipa1l1, Slc22a3, Slc24a2, Slc24a4, Slc2a13, Slc2a3, Slc35f1, Slc35f3, Slc44a1, Slc44a5, Slc4a4, Slc6a6, Slc8a1, Slc8a2, Slit2, Slit3, Smad3, Smchd1, Smyd3, Snrnp48, Sntb2, Sntg1, Sobp, Socs2, Sorbs1,
Sorbs2, Sorcs1, Sorcs2, Sorl1, Sort1, Sos2, Spag5, Speg, Sphkap, Spock1, Spon1, Spred1, Spred2, Sptb, Sptbn4, Srcin1, Srebf2, Srgap1, Srgap2, Srgap3, Srrm3, Ssbp2, Ssbp4, St7, Stag1,
Stau2, Stk3, Stox2, Strip2, Strn, Strn3, Stum, Stxbp5l, Sv2c, Svop, Syndig1, Syndig1l, Syne1, Syt1, Syt16, Syt6, Tac1, Tacc1, Tacr1, Taf15, Tanc2, Tbc1d8, Tcf4, Tef, Tenm3,
Tenm4, Tesc, Tgfa, Thsd4, Thsd7a, Tiam1, Tll1, Tln2, Tmeff1, Tmem117, Tmem132b, Tmem178b, Tmem191, Tmem196, Tmod1, Tmtc4, Tnr, Tnrc6b, Tnrc6c, Tox, Tra2a, Trim35, Trim9, Trio, Trip12,
Trip4, Trpc7, Trpm3, Tshz1, Tsnax, Ttc19, Ttc28, Ttr, Ttyh1, Ube3a, Ubl3, Ubr5, Ulk4, Unc13a, Unc13c, Unc79, Usp34, Utrn, Uty, Vipr1, Vps13a, Wdfy3, Wipf3, Wscd2, Wwc1,
Xkr4, Xkr6, Xpr1, Xrn1, Xylt1, Yipf1, Ypel2, Ywhae, Zbtb20, Zc3h12b, Zdhhc14, Zfhx3, Zfhx4, Zfyve28, Zmym4, Zmynd8, Znrf1, Zswim5

Set: Genes Changed In Foxp2/Olfm3-expressing Neurons Of R6/2 Vs WT PMID32681824
Study: PMID:32681824
